# SELENOM

Organism: Homo sapiens
Source: Harmonizome dataset LINCS L1000 CMAP CRISPR Knockout Consensus Signatures
Set type: gene perturbation
Association: gene-gene associations by differential expression of gene A following perturbation of gene B
Measurement: gene expression by L1000 assay

selenoprotein M (NCBI Entrez Gene Database, 140606)

Increased expression (248):
GAPDH, BCHE, CXCL9, COL4A5, POLG2, NVL, CPS1, CP, COL4A6, MAGEA3, PUF60, IGFBP1, CLEC2B, AKR1B10, GSTA1, BAD, ENPP2, FASN, EIF4G1, CD40, CFH, DPYD, HNMT, MTA1, GRB14,
RNF130, KIF14, CCR2, PBX1, ADAMDEC1, FLOT1, PON3, CALD1, DEGS1, MAGEA12, UBE2S, CXADR, STON1, GNAS, NAA15, YBX3, EPB41L3, ATAD2, FGL2, PMP22, LIMCH1, RPS4Y1, IDO1, ZBTB35, TRMT112,
CBX6, HP, ANP32A, GTSE1, FCER1A, NNT, LAMA4, CCNA2, PTP4A3, AKR1B1, ADAMTSL3, ACTB, SRSF1, F13A1, ERBB3, ASPH, FOXA1, SREBF1, LAPTM4B, PRAME, GPR88, TDO2, FRY, KANK2, FMO3,
PCBP2, DEPDC1, LRIG1, C1RL, SMARCA1, TLN1, LRP5, RERE, MAP3K7CL, CD163, KIF20A, C3, TFPI, RFC2, CHEK2, CRKL, ARNT2, GTF2I, ADIPOR2, TGM2, NAGA, ALDH6A1, USP9Y, HOXB6, NCAPG2,
CD1E, CD14, USP13, UGT2B17, ANXA10, CDC42BPB, ALDH1A1, SLIT2, GANAB, PIR, MECOM, DEPP1, TMCO6, HHEX, KYNU, SERBP1, TMEM230, MAOA, SHTN1, E2F8, ADH1C, ACSL4, RTN1, TSEN2, MMRN1,
MBL2, MNS1, DNAJA3, TAF9B, PROCR, ELOVL5, HDHD5, RXRA, UGT2B4, NCKIPSD, PGC, KCNN2, DHTKD1, TMX1, FBXO5, BTBD3, SEMA3C, GKN1, PTGER4, GPR37, GBA1LP, SI, KRT7, AXL, SCRIB,
HIPK3, PAPOLA, PTGER3, FOXM1, NMU, MAN2A1, HMGN5, PLOD2, COPA, SLC30A10, S100A2, VSIG4, CFHR4, COQ2, CYFIP1, FAM13A, PTK2, RAB38, ASPM, FOLH1B, MARCHF1, ARHGAP11A, PDE10A, P4HB, AKR7A2,
FZD5, EDRF1, TIMELESS, PSCA, SLC23A2, OSMR, SLC3A1, ATP6V0E2, TOX3, ALDH3A2, HCRT, BRD2, CFHR5, CCT5, ICE2, TMOD3, DDX3Y, CNR1, KDM5D, OGFOD3, CD1D, GPD1L, P2RY14, TMEM255A, AP1S2,
HABP2, LIPF, EHF, CADM4, F13B, NSD2, EIF4H, BNIP2, FAM120A, PLAT, PON1, PHB2, CHST1, HLTF, PTBP1, LGALS13, GCLC, PSRC1, IL18, GASK1B, SHROOM2, ADORA2B, APEX1, HS3ST1, RHOA,
BCLAF1, SOX17, IPO9, MRPS16, CD93, PITX1, PLPPR1, PDCD6, ZSCAN31, SLC6A15, SAC3D1, ELP1, APMAP, PRKCD, L1CAM, CERK, SNCA, EIF1AY, CHD4, TLR4, FCGBP, LGALS4, TM9SF3

Decreased expression (249):
MX1 IFI27 IFI6 IFIT1 ISG15 PHLDA1 IFITM1 SERPINA1 IFIT3 OAS1 DLK1 BAMBI G0S2 HERC6 ID4 ATF3 S100P ECM1 CXCL14 LCN2 TRIM29 CXCL12 PELI1 TUBB2B RSAD2
TARP SIRT3 MT1E MT1F IFI44 CCN2 IFI44L MT1X TUBB2A ARID4A CXCL8 NTRK2 CEMIP MXRA7 CTSD ISG20 CRABP1 PLIN2 ASS1 IFIT5 KRT15 OAS3 LAMC2 TM4SF1 HERC5
FABP5 IRF7 CRYAB XBP1 KRT23 PARP12 IFI35 ATP8B1 PI3 POLR2D STC2 ACP5 CEACAM6 RCAN1 AREG HSPA1A IL2RG LEF1 RND3 RRAGD PKP1 TRIM22 PLSCR1 ABAT SCGB2A2
MT1HL1 GPX7 UPP1 ALOX5 PDZK1IP1 SPRR1A KRT14 OAS2 SOX9 MT1H GPM6B SLC30A1 KLK10 CLDN3 INHBA UBE2L6 GRN QPRT BGN H1-0 GLOD4 CDKN1A LRRN3 OASL IFIT2
FGFBP1 ADIRF PRSS3 ACAA2 TNIP1 SMAD3 RELB DYNLL1 HTRA1 AOC1 LGALS3 STK10 CRYBG1 PITX3 MAP4K4 NGRN IL32 SP100 DPEP1 CA12 COL6A3 ADD3 CD9 MX2 TSPAN1
SPRR2B HOPX DDX60 ANK2 TCF7 IRF9 MCOLN1 ARMCX1 DSG3 KLF2 COBL SP110 IGFBP4 JAG1 MAP1LC3B BHLHE41 S100A11 FAR2 DDIT3 XIC CALB1 CHAC1 KRT5 MT1G FGF13
SYT1 RASL11B SAMD9 RGS4 PTPRN2 SAT1 COL2A1 ELN ALOX15B CD3D IKBKE BCL2L1 MYO1C IFITM2 KCNJ16 DKK3 MMP9 OPTN COX7A1 IFIH1 ZFP36L2 HMOX1 RHOB IFI30 H2AC6
NEBL TTC39A RPS27L COL6A1 LSM5 SORBS3 ZNF430 UGCG DHRS2 SRGN ZBTB20 MGLL TGIF1 DAXX WIPI1 SH3BGR VAV3 ANXA1 S100A9 GDF15 PLK2 SPRR1B PGBD5 PCOLCE TAGLN
PSMB10 CYBA CXCL2 CLIC5 XAF1 SLC18A1 SC5D DACH1 RRAGC GEM GOLT1B THBS2 RASGRP1 EBNA1BP2 FRZB BIN1 RIGI THBS4 PTN KLF10 GPX2 COL14A1 CEACAM5 GARS1 FSCN1
ALDH7A1 ICAM2 IL17RB AK1 ZNF160 RGS2 KAZN YPEL5 MBD1 CADM1 PROM1 ELOVL1 PRRX2 ACTA2 TAOK1 GALNT1 TBX3 ZNF611 TCN1 S100A10 NMNAT2 TMEM140 BBOX1 NMRK1

Link: https://ncbi.nlm.nih.gov/gene/140606
